Organism: Homo sapiens
Source: Harmonizome dataset CMAP Signatures of Differentially Expressed Genes for Small Molecules
Set type: small molecule perturbation
Association: gene-small molecule associations by differential expression of gene following small molecule perturbation
Measurement: gene expression by microarray

Increased expression (98):
- ACAA2 (acetyl-CoA acyltransferase 2)
- ACBD4 (acyl-CoA binding domain containing 4)
- AIM2 (absent in melanoma 2)
- AP5Z1 (adaptor related protein complex 5 subunit zeta 1)
- ARG1 (arginase 1)
- ASCL1 (achaete-scute family bHLH transcription factor 1)
- ASIC4 (acid sensing ion channel subunit family member 4)
- ATP2A1 (ATPase sarcoplasmic/endoplasmic reticulum Ca2+ transporting 1)
- CA1 (carbonic anhydrase 1)
- CASP10 (caspase 10)
- CC2D1A (coiled-coil and C2 domain containing 1A)
- CD22 (CD22 molecule)
- CEL (carboxyl ester lipase)
- CLDN14 (claudin 14)
- CLIP3 (CAP-Gly domain containing linker protein 3)
- CNN1 (calponin 1)
- CNTLN (centlein)
- CUX2 (cut like homeobox 2)
- CYP2A6 (cytochrome P450 family 2 subfamily A member 6)
- CYP2A7 (cytochrome P450 family 2 subfamily A member 7)
- DEPDC5 (DEP domain containing 5, GATOR1 subcomplex subunit)
- DHX34 (DExH-box helicase 34)
- DNAJB5 (DnaJ heat shock protein family (Hsp40) member B5)
- DNAJC16 (DnaJ heat shock protein family (Hsp40) member C16)
- DSCC1 (DNA replication and sister chromatid cohesion 1)
- EDNRB (endothelin receptor type B)
- EFNA3 (ephrin A3)
- EFNB3 (ephrin B3)
- ERG (ETS transcription factor ERG)
- F13A1 (coagulation factor XIII A chain)
- FAM182B (family with sequence similarity 182 member B)
- FAM76A (family with sequence similarity 76 member A)
- FCN2 (ficolin 2)
- FUBP1 (far upstream element binding protein 1)
- GNG7 (G protein subunit gamma 7)
- HKDC1 (hexokinase domain containing 1)
- HTR3A (5-hydroxytryptamine receptor 3A)
- ICA1 (islet cell autoantigen 1)
- ICAM1 (intercellular adhesion molecule 1)
- ICAM2 (intercellular adhesion molecule 2)
- ICOS (inducible T cell costimulator)
- IGF1R (insulin like growth factor 1 receptor)
- ITIH4 (inter-alpha-trypsin inhibitor heavy chain 4)
- KCNS1 (potassium voltage-gated channel modifier subfamily S member 1)
- KIR3DX1 (killer cell immunoglobulin like receptor, three Ig domains X1 (pseudogene))
- LAIR2 (leukocyte associated immunoglobulin like receptor 2)
- LAMC2 (laminin subunit gamma 2)
- LLGL1 (LLGL scribble cell polarity complex component 1)
- LMTK1 (lemur tail kinase 1)
- LRRFIP1 (LRR binding FLII interacting protein 1)
- MAPK8 (mitogen-activated protein kinase 8)
- MLXIP (MLX interacting protein)
- MPL (MPL proto-oncogene, thrombopoietin receptor)
- MTOR (mechanistic target of rapamycin kinase)
- NEK9 (NIMA related kinase 9)
- NEU2 (neuraminidase 2)
- NKX2-8 (NK2 homeobox 8)
- NOS1AP (nitric oxide synthase 1 adaptor protein)
- NRG1 (neuregulin 1)
- NRSN2 (neurensin 2)
- NRTN (neurturin)
- PARVA (parvin alpha)
- PBX2 (PBX homeobox 2)
- PCNX2 (pecanex 2)
- PDHA2 (pyruvate dehydrogenase E1 subunit alpha 2)
- PKNOX2 (PBX/knotted 1 homeobox 2)
- PLXNA2 (plexin A2)
- PORCN (porcupine O-acyltransferase)
- PRDM12 (PR/SET domain 12)
- PRLH (prolactin releasing hormone)
- RAB40AL (RAB40A like)
- RPL35A (ribosomal protein L35a)
- SEMA4A (semaphorin 4A)
- SFRP4 (secreted frizzled related protein 4)
- SH2D3A (SH2 domain containing 3A)
- SIRT5 (sirtuin 5)
- SKI (SKI proto-oncogene)
- SLCO2A1 (solute carrier organic anion transporter family member 2A1)
- SLIT1 (slit guidance ligand 1)
- SOX21 (SRY-box transcription factor 21)
- SRSF5 (serine and arginine rich splicing factor 5)
- STUM (stum, mechanosensory transduction mediator homolog)
- SYDE1 (synapse defective Rho GTPase activating protein 1)
- TAF6L (TATA-box binding protein associated factor 6 like)
- TBL1Y (transducin beta like 1 Y-linked)
- TEF (TEF transcription factor, PAR bZIP family member)
- TEX14 (testis expressed 14, intercellular bridge forming factor)
- TGM2 (transglutaminase 2)
- TMEM63A (transmembrane protein 63A)
- TRIM15 (tripartite motif containing 15)
- TRIM3 (tripartite motif containing 3)
- USP9Y (ubiquitin specific peptidase 9 Y-linked)
- VAV2 (vav guanine nucleotide exchange factor 2)
- WDR62 (WD repeat domain 62)
- WHRN (whirlin)
- XAF1 (XIAP associated factor 1)
- ZMIZ2 (zinc finger MIZ-type containing 2)
- ZNF419 (zinc finger protein 419)

Decreased expression (96):
- JMJD4 (jumonji domain containing 4)
- TTF2 (transcription termination factor 2)
- GPR27 (G protein-coupled receptor 27)
- PDK4 (pyruvate dehydrogenase kinase 4)
- CES3 (carboxylesterase 3)
- ZNF32 (zinc finger protein 32)
- ATAT1 (alpha tubulin acetyltransferase 1)
- SAMD9 (sterile alpha motif domain containing 9)
- LTBP2 (latent transforming growth factor beta binding protein 2)
- CCDC71 (coiled-coil domain containing 71)
- OXCT2 (3-oxoacid CoA-transferase 2)
- SOWAHC (sosondowah ankyrin repeat domain family member C)
- GLS2 (glutaminase 2)
- ZNF304 (zinc finger protein 304)
- ZNF750 (zinc finger protein 750)
- TUBA3C (tubulin alpha 3c)
- VPS33A (VPS33A core subunit of CORVET and HOPS complexes)
- HAMP (hepcidin antimicrobial peptide)
- CLBA1 (clathrin binding box of aftiphilin containing 1)
- PRKACG (protein kinase cAMP-activated catalytic subunit gamma)
- EMSY (EMSY transcriptional repressor, BRCA2 interacting)
- CYP26A1 (cytochrome P450 family 26 subfamily A member 1)
- CRIP1 (cysteine rich protein 1)
- DOCK4 (dedicator of cytokinesis 4)
- ZFP37 (ZFP37 zinc finger protein)
- RASSF8 (Ras association domain family member 8)
- ZNF446 (zinc finger protein 446)
- GFI1 (growth factor independent 1 transcriptional repressor)
- DRC9 (dynein regulatory complex subunit 9)
- RRAGB (Ras related GTP binding B)
- VPS50 (VPS50 subunit of EARP/GARPII complex)
- GNA14 (G protein subunit alpha 14)
- RAB3D (RAB3D, member RAS oncogene family)
- PAIP2B (poly(A) binding protein interacting protein 2B)
- HS3ST3A1 (heparan sulfate-glucosamine 3-sulfotransferase 3A1)
- FGF23 (fibroblast growth factor 23)
- DRD1 (dopamine receptor D1)
- SCGB2A2 (secretoglobin family 2A member 2)
- MEFV (MEFV innate immunity regulator, pyrin)
- CLCF1 (cardiotrophin like cytokine factor 1)
- AUTS2 (activator of transcription and developmental regulator AUTS2)
- CRABP1 (cellular retinoic acid binding protein 1)
- ZNF506 (zinc finger protein 506)
- CBX8 (chromobox 8)
- CFAP44 (cilia and flagella associated protein 44)
- ZKSCAN3 (zinc finger with KRAB and SCAN domains 3)
- CHM (CHM Rab escort protein)
- IGFBP6 (insulin like growth factor binding protein 6)
- UPK3B (uroplakin 3B)
- ZNF606 (zinc finger protein 606)
- NALF1 (NALCN channel auxiliary factor 1)
- KDM8 (lysine demethylase 8 (putative))
- GALNT12 (polypeptide N-acetylgalactosaminyltransferase 12)
- PADI1 (peptidyl arginine deiminase 1)
- EPN1 (epsin 1)
- KLHL28 (kelch like family member 28)
- LOC100286895 (cell division cycle 27 homolog pseudogene)
- EHMT1 (euchromatic histone lysine methyltransferase 1)
- SULT1B1 (sulfotransferase family 1B member 1)
- MT1H (metallothionein 1H)
- URM1 (ubiquitin related modifier 1)
- PDE8B (phosphodiesterase 8B)
- HDAC5 (histone deacetylase 5)
- F8 (coagulation factor VIII)
- PRSS53 (serine protease 53)
- DSPP (dentin sialophosphoprotein)
- FAAH (fatty acid amide hydrolase)
- DNAJC28 (DnaJ heat shock protein family (Hsp40) member C28)
- CALCOCO1 (calcium binding and coiled-coil domain 1)
- SLC47A1 (solute carrier family 47 member 1)
- HOXB2 (homeobox B2)
- GNG3 (G protein subunit gamma 3)
- IL12RB1 (interleukin 12 receptor subunit beta 1)
- PDE6C (phosphodiesterase 6C)
- ALG12 (ALG12 alpha-1,6-mannosyltransferase)
- NACA2 (nascent polypeptide associated complex subunit alpha 2)
- MED15 (mediator complex subunit 15)
- RNF126P1 (ring finger protein 126 pseudogene 1)
- POM121L2 (POM121 transmembrane nucleoporin like 2)
- CORT (cortistatin)
- IL2 (interleukin 2)
- SPTLC3 (serine palmitoyltransferase long chain base subunit 3)
- TSGA10 (testis specific 10)
- ZNF711 (ZFX family zinc finger ZNF711)
- GNA15 (G protein subunit alpha 15)
- AGPAT3 (1-acylglycerol-3-phosphate O-acyltransferase 3)
- IFT140 (intraflagellar transport 140)
- FLJ21369
- RNF122 (ring finger protein 122)
- NME5 (NME/NM23 family member 5)
- GPR3 (G protein-coupled receptor 3)
- GRB7 (growth factor receptor bound protein 7)
- IFT81 (intraflagellar transport 81)
- CLEC4E (C-type lectin domain family 4 member E)
- FAM110B (family with sequence similarity 110 member B)
- RNF125 (ring finger protein 125)

Gene set: flurbiprofen-5634
